Organism: Homo sapiens
Source: CM4AI KOLF21J CRISPRi Gene Perturbation Atlas, Harmonizome

Up-regulated genes (250):
ABCB11, ABLIM3, ABTB2, ACER3, ADAM2, ADAM8, ADCK5, ADGRA1, ADGRB1, ADORA3, ADRA1A, ALKBH6, AP2A2, APOL6, ARHGAP25, ARHGEF38, ARMCX5-GPRASP2, ATF1, ATP5F1E, AVL9, B3GNT3, C11orf16, C1orf202, C9, CACNA1B,
CATSPERZ, CCDC194, CCL15, CCL25, CCN4, CCN5, CCNB3, CDCP2, CELA2A, CELF1, CER1, CERKL, CFAP157, CHRNB2, CIMIP4, CLCNKB, CLDN16, CLEC6A, CLIP4, CNIH1, COLEC12, COPS7A, COQ5, COXFA4L2, CPB1,
CPLX3, CPO, CRYGN, CTRB1, CTXN2, CXCR2, CYP3A4, DCP1A, DES, DGAT2, DLX4, DOCK9, DOK5, DUSP29, DYRK4, ECM1, ECPAS, EDEM1, ENDOD1, ENPP6, EPCIP, EPO, EPOP, EPX, ERAS,
F10, FAM110D, FAM135B, FAM186A, FAT1, FBLL1, FBLN7, FBXL17, FGF14, FGF18, FLNC, FLRT3, FMOD, GAD1, GAD2, GATA3, GATA5, GATA6, GLIPR1, GSDMC, H2BC1, H4C14, HDGF, HSH2D, IARS2,
IFT22, IGFL3, IL11, IL18R1, IL1R1, IL31RA, IL6, ISM2, ITIH6, KCNA1, KDM7A, KIAA1755, KISS1, KLHDC1, KLHL1, LBHD1, LCN12, LILRB3, LRRC31, LRRC4, LRRC43, LRRC73, MAMDC4, MAP3K19, MBOAT4,
MEIG1, MEIS1, MGAM2, MIA, MINDY4B, MLN, MMP25, MNX1, MRC1, MS4A6E, MTPAP, MYO1G, MYO7A, NCOA1, NFE2, NGB, NLRP14, NOX3, NPIPA8, NR4A3, NSD1, OPRK1, OR14A2, OR2L2, OR52N4,
OR8D4, ORC3, OVOL3, PARP15, PATE4, PCDHB1, PCDHB10, PFDN6, PGM5, PIH1D1, PIH1D2, PKP1, PLEKHG7, PP2D1, PPM1G, PPP1R35, PRG4, PRR5L, PSAPL1, PTPN20, QRFPR, RASA4B, RASGEF1A, RASSF6, RAX,
RHOJ, RNF183, RNF39, ROMO1, SAMD3, SART1, SCIN, SCN2B, SDR9C7, SERPINI2, SH2D6, SHC4, SHCBP1L, SHPK, SLC19A1, SLC22A25, SLC25A28, SLC25A41, SLC27A4, SLC2A3, SLC30A4, SLC7A2, SLITRK3, SMIM10L1, SMIM45,
SMR3B, SOX21, SPDYE9, SPI1, SPINK1, SPINK14, SPINK6, SPRR2F, SRSF8, SRSF9, SSUH2, ST18, STARD6, STK36, SULT1A3, SVBP, SYNDIG1L, TAF3, TAS2R19, TBC1D23, TCOF1, TIGD3, TMC3, TMEM191B, TMEM212,
TNFRSF19, TNNI1, TPBGL, TSPEAR, TSPO2, TTC16, TTR, TUBA4B, TXNDC2, UAP1L1, UBAP2, UMODL1, USP26, UTS2, UTS2B, VAV1, VCX3A, VN1R1, WDR31, WEE2, WNK4, WT1, XKRX, ZFP69B, ZMYM2

Silenced gene: SLC16A2
